CPC006 SNGM 6H-BRD-K02113016-44.4
Homo sapiens, Enrichr library LINCS L1000 Chem Pert

Set type: genes differentially expressed after treatment with a drug or compound
Resource: https://clue.io/

Up-regulated or higher (69):
- TICAM1 (TIR domain containing adaptor molecule 1)
- ACKR4 (atypical chemokine receptor 4)
- PNLIPRP2 (pancreatic lipase related protein 2 (gene/pseudogene))
- DBH (dopamine beta-hydroxylase)
- ALDH6A1 (aldehyde dehydrogenase 6 family member A1)
- PPIA (peptidylprolyl isomerase A)
- DTNA (dystrobrevin alpha)
- HMOX1 (heme oxygenase 1)
- EXT1 (exostosin glycosyltransferase 1)
- MBNL1 (muscleblind like splicing regulator 1)
- ZWINT (ZW10 interacting kinetochore protein)
- LOX (lysyl oxidase)
- PHC1 (polyhomeotic homolog 1)
- HCRT (hypocretin neuropeptide precursor)
- PIGF (phosphatidylinositol glycan anchor biosynthesis class F)
- DDX42 (DEAD-box helicase 42)
- SLC35A1 (solute carrier family 35 member A1)
- AIMP1 (aminoacyl tRNA synthetase complex interacting multifunctional protein 1)
- MEIS3P1 (Meis homeobox 3 pseudogene 1)
- IL22RA1 (interleukin 22 receptor subunit alpha 1)
- FBXO24 (F-box protein 24)
- OTOF (otoferlin)
- NBR1 (NBR1 autophagy cargo receptor)
- FBLN2 (fibulin 2)
- IGHM (immunoglobulin heavy constant mu)
- ITGA2B (integrin subunit alpha 2b)
- DR1 (down-regulator of transcription 1)
- NEMP1 (nuclear envelope integral membrane protein 1)
- UGT8 (UDP glycosyltransferase 8)
- UBR7 (ubiquitin protein ligase E3 component n-recognin 7)
- CIZ1 (CDKN1A interacting zinc finger protein 1)
- CTNNA1 (catenin alpha 1)
- EIF4E (eukaryotic translation initiation factor 4E)
- CTRB2 (chymotrypsinogen B2)
- CD163 (CD163 molecule)
- ATP8B2 (ATPase phospholipid transporting 8B2)
- AURKA (aurora kinase A)
- TCF20 (transcription factor 20)
- PRPSAP2 (phosphoribosyl pyrophosphate synthetase associated protein 2)
- ADRA1A (adrenoceptor alpha 1A)
- PRPF4 (pre-mRNA splicing tri-snRNP complex factor PRPF4)
- GTPBP8 (GTP binding protein 8)
- TM4SF1 (transmembrane 4 L six family member 1)
- HAX1 (HCLS1 associated protein X-1)
- TBX10 (T-box transcription factor 10)
- PTMA (prothymosin alpha)
- CA14 (carbonic anhydrase 14)
- ALG12 (ALG12 alpha-1,6-mannosyltransferase)
- CUL9 (cullin 9)
- PATJ (PATJ crumbs cell polarity complex component)
- ZWILCH (zwilch kinetochore protein)
- DDR1 (discoidin domain receptor tyrosine kinase 1)
- ANGPT2 (angiopoietin 2)
- CLTA (clathrin light chain A)
- AMBN (ameloblastin)
- SFRP1 (secreted frizzled related protein 1)
- HBB (hemoglobin subunit beta)
- GRWD1 (glutamate rich WD repeat containing 1)
- ITGB5 (integrin subunit beta 5)
- HAVCR1 (hepatitis A virus cellular receptor 1)
- TAOK2 (TAO kinase 2)
- FAM234B (family with sequence similarity 234 member B)
- ARHGAP28 (Rho GTPase activating protein 28)
- KDM4A (lysine demethylase 4A)
- NOX4 (NADPH oxidase 4)
- APAF1 (apoptotic peptidase activating factor 1)
- NR4A2 (nuclear receptor subfamily 4 group A member 2)
- GLUL (glutamate-ammonia ligase)
- REEP4 (receptor accessory protein 4)

Down-regulated or lower (129):
DENR, CBX8, CERS4, PPP1R14B, EBF2, FN1, OGT, PLXDC1, DSCR4, ZPBP, SERPINB3, ZSCAN16, FMO2, DEGS1, BTC, HNRNPH2, RPL18, EFCAB11, PLP1, ATP2A3, ZNF148, FLT1, CORO1A, HLA-DMA, APOC4,
CIRSR, ZP2, PLXNA1, ZNF839, BAX, ELAVL1, SQLE, BCAT2, ANKRA2, GTSE1, RBM15B, NALF2, AP1S1, SRPK3, NR4A3, SLC38A7, POP5, HGFAC, CREB1, ZZEF1, IKBKE, HLF, SSTR3, ZSCAN12, SBSPON,
PLSCR4, RECK, SLC3A2, ADAMTS2, PGRMC1, BAHD1, NUS1P3, IL17RC, ASGR2, KAZALD1, SLC38A6, PODXL, ZRSR2, EHMT1, CCL5, BMP7, EPAS1, ERAP2, BTG3, CAPN10, NTRK2, SIKE1, HMBS, PGAP4, EXOC3,
SLC30A10, ACRV1, WDR83OS, FUBP1, SRC, ZNF84, ERC2, LAMC3, CCL18, APOE, RNASEH2A, SKIC2, SMNDC1, PLSCR2, PSME2, PAFAH1B3, POLR1HASP, HLTF, AMZ2, RFPL2, PLOD2, KLF3-AS1, HEMK1, RFX1, DNAJC4,
DRD1, ESS2, RSRP1, KIR3DL1, ATP9A, FAM222B, CHI3L1, CFLAR, ARMH3, BRCA2, GTF2I, EIF1AX, SPPL2B, SLC22A1, C6orf62, H2BC5, ASMTL-AS1, SLC29A1, DBR1, ZNHIT1, ZYX, HDAC6, JADE2, ATP2B2, HEBP1,
ITCH, GRB10, NOX1, CACTIN
